Set: CPC019 HT29 6H-BRD-K31706415-10.0
Species: Homo sapiens
Database: Enrichr library LINCS L1000 Chem Pert
Set type: genes differentially expressed after treatment with a drug or compound
Resource: https://clue.io/

Up-regulated or higher (46):
ACSF2, ADAM10, ADH5, ARHGAP28, ASGR2, ASPN, ASRGL1, ATP11B, BATF, BCKDK, BCL10, BRCA2, C2CD5, C6orf47, CA12, CACYBP, CBFA2T2, CD40, CENPS, CPS1, CYP2J2, DCAF10, DLEC1, DLGAP4, DSG2,
EDA, FAM149B1, FUBP1, HCRTR2, HDAC1, JUN, NAXD, NOTCH1, PHGDH, PKP3, POLD4, POLE2, PRKAG2, SDHAF3, SLC25A13, SORBS3, TPM1, TRIM13, UBQLN2, UTP14A, YJU2

Down-regulated or lower (21):
BCL6 DTNA HUS1 HAVCR1 ARSD ULK2 LHX1 ITIH4 PIGF FHL2 ARHGAP26 LHCGR ALDOA KIF18B ATP1B1 KAT7 TSKU CLEC1B SYNRG ANK1 ETF1
